Mptac Fragmentation Sulfur Catabolism GSE113609 1
Homo sapiens, Enrichr library RNAseq Automatic GEO Signatures Human

Study: GSE113609
Set type: genes differentially expressed between conditions of a GEO RNA-seq study

Up-regulated or higher (250):
NAB2, ZCCHC12, FUT9, NEDD8-MDP1, ERG, SLC7A1, RP11-486O13.5, NALF2, BHLHE40, PYGO1, IGF2, UTP15, PHC1, PLCXD3, RHOQP1, DADB-127H9.10, IGF1R, RRP12, PCDHGB5, KRT17, TET3, PAPPA2, PKDREJ, BOD1, EGR1,
CCN2, TULP4, PCDHA11, EEF1D, PCDHB14, CUX2, GDAP1L1, RUNX1, DNAJA4, RP11-341N2.5, KCNQ3, SYNM, SNX18, NPB, JPH3, MLXIP, FOXD4L1, PER2, GOLGA8CP, BEND3, SMAD3, ZNF793, BEX5, CH507-42P11.8, ADCY1,
TRIO, CEP170B, RPF2, GREM1, PRLR, E2F2, RRP9, ZNF718, GPATCH2L, LOXL3, RAB3C, ACP4, FLNC, ARRDC3, MYO3A, ST6GAL2, ANGPTL2, ZNRF3, UBIAD1, RCOR1, DHX37, KPNA4, ZNF142, TCHH, ADCYAP1R1,
ACTBL2, IRF2BP2, LPAL2, MASP2, PCDHB3, COA7, PTN, SRFBP1, PPP4R3A, SCAMP5, CSNK1E, RP11-632K20.2, HIPK2, PTPRO, LHFPL4, ZNHIT6, RIMS1, PTPN21, SP100, ATF5, SRRD, MICAL3, GABRB3, RP11-512M8.5, USP36,
TAP2, KCNH5, MAN2A2, SLC1A3, COL6A3, FOXD4, BDP1, KCNK9, LONRF2, MLH3, HNRNPA0, PXDC1, VCPKMT, EIF3J, BRIX1, CHD5, KLF13, SLC35A4, DUSP26, LRRC37A15P, PCDHA10, ETS2, ZYX, BARHL2, YLPM1,
PRMT2IP, CHSY1, EIF5, LPA, ZNF441, RELN, TRMT61A, PCDHB8, SUSD5, KIAA0408, F2RL1, KIF7, RGS7BP, NGRN, C22orf23, SMN1, PMEPA1, PNO1, PDLIM7, ATL3, MFHAS1, MKX, ZNF354A, AOC3, CTD-2124B8.2,
NOL6, EIF3EP1, FAM13B, FOSL2, MORC2, RTL6, ALDH1B1, PPRC1, CDC42EP1, MANEAL, ANKRD1, RP11-157G21.2, SLC25A21, SLC6A17, DCAF4, FOS, GPATCH4, AP4S1, ZNF354C, BCL2L2, ZNF433, CAMK1D, TJP1, GPR50, GABRQ,
PSPN, SACK1G, MICALL1, ZNF641, GTF2H2, GPRIN1, ACVR1, KLF10, ZNF558, PDLIM3, PCDHAC1, UBE2D4, BEGAIN, BRPF3, SOCS3, AP5B1, NUCLEOLIN, NUDT3, FAT3, DDR2, TTC3P1, PCDHGA9, EMC3-AS1, FAM161B, SLC7A3,
PCDHB18P, IL31RA, RING1, PTCD1, NOP9, CELSR1, TNFRSF8, NPIPP1, FERMT3, TRIM9, BAG5, SCG3, EMBP1, MAX, SMYD5, CTD-3092A11.1, ACTN1, PURA, ZFP36L2, PCDHB15, ZC3H8, MRPS30, DLX2, GLIS3, ZNF853,
RHOB, STON2, TAGLN, CHST3, DUXAP9, ANKH, PCDHB2, NAP1L2, MAMLD1, CTD-2666L21.1, DOK5, SOCS4, USP51, SOWAHC, TMEM201, SAMD4A, NBPF20, SRF, ZNF592, OSMR, CRMP1, CLDN15, SLC8A2, ARF6, GABRE

Down-regulated or lower (250):
GGT1, TPGS2, CDHR1, ZNF76, RDM1, TRPA1, EXOC4, RHOD, CRYL1, FSCN1, SEPTIN6, ITFG1, FADS2, H2AC21, NUDT7, EZH1, MIPEP, CCDC68, MMP15, PLA2G4A, GABARAPL2, ABCA11P, IGFBP6, FOXA2, STRA6,
TRAPPC1, PIGN, PCYT2, H4C2, CRAT, SMARCA1, SULT1A1, H3C15, NAGLU, TMEM256, H2BP2, H2AC12, HMGCL, BTN3A1, TDRD7, CNFN, H2AC17, SPA17, H4C1, KLRC2, UROS, IL17RC, CFAP119, ORAI3, CNTN1,
MARCHF2, APH1B, NDUFA7, MGARP, PIGQ, BTD, PBXIP1, MMUT, LYRM9, RUSF1, PSMD5, BLOC1S1, DACT2, H3C1, IMPACT, TSPO, NSDHL, MVD, H3C14, TMEM14A, AC004381.6, MLLT11, DUSP19, SCIN, PRUNE2,
CD47, AMOT, NSMCE1, PLAT, KIAA0319, IDH2, B9D1, POMT1, CARD11, PLPP7, ABCG2, MCCC1, CORO1B, AMDHD2, CORO6, CDA, LGALS1, COQ9, GCNT2, GLMP, EBF2, IFI35, KRT19, NME3, JCAD,
ROGDI, ZNF22, TRAPPC6A, CST3, COQ8B, CPPED1, ACOT8, GBA1, H2AC20, GLDC, TMEM129, TXLNB, CA11, SUMF2, TM7SF2, MATN3, CD99, H1-1, H2BC7, PLD1, LIPG, CNDP2, MAOA, FAM234A, GNS,
AMHR2, PLEKHB1, ANXA6, DNPH1, ZC4H2, RHOXF1P1, TMEM187, SEC61A2, FZD4, CRIP3, BCKDK, H3C7, CR2, FBXO2, HSDL1, H2BC8, MME, WIPI1, NTS, GANAB, PIGV, CAPNS1, COG4, EPSTI1, PBLD,
COX8A, AGA, G6PC3, PDE9A, FECH, LAMB1, HPGD, IQSEC2, DOCK11, BTN2A2, SYCE1L, H2AC4, AKR7A2, CALCOCO1, SIAE, H2BC17, CLYBL, PLA2G7, OSCP1, COX4I1, H2AC8, GAMT, CYB5D2, JUP, ZNF837,
ACAA2, PSME3IP1, PIR, PUDP, CDON, APCDD1, PLPP3, SOX5, TMTC1, KIT, H1-3, SLC25A1, GCNT1, TRAP1, H2AC14, GSN, TMEM35B, SCRN2, PIGP, BDH2, H2AC11, DNMT3B, H2AC15, RBL2, ATP5MC1,
FREM1, H2AC13, PPP1R14A, DPM3, ELOVL6, H2AC16, LRP2, MPG, ST8SIA4, FUCA1, GLB1, CYBA, ABHD14B, GTF3C1, CHMP2A, STON1, ADAMTS9, BTBD8, TMEM255A, ASTN1, TMEM144, BBS2, TSTD1, S1PR1, UNC119,
ENPP2, HTATIP2, GET1, DCAKD, DERA, CDS2, GLG1, LSS, GK, DEMA1, HEXA, ZNF233, CPVL, LUM, ATP2A1, TMTC2, DNAJC15, SLFN5, STYK1, PPP4C, LGR4, AL034550.1, CTSD, RFX6, MSH5-SAPCD1
